Organism: Homo sapiens
Source: Enrichr library RNAseq Automatic GEO Signatures Human
Set type: genes differentially expressed between conditions of a GEO RNA-seq study

Up-regulated or higher (250):
FAM131B, ADAMTS5, BOD1L1, SEMA3A, TPM4, DYNC1I2, GOLIM4, MIGA1, MBTD1, SLU7, LAMC1, RIF1, RP5-1022E24.6, PTP4A1, MBNL1, CDS2, TCAF1, PALS2, DYRK2, RAB3GAP1, FNDC5, HSP90B1, ZDBF2, CENPC, RFX6,
CDK1, DDX46, APP, TET1, CCNG1, PPP3CA, ITGB1, EIF2AK3, PBRM1, RPS6KB1, ZNF260, SMARCA5, ZNF664, CBLN2, RAP2B, PPP1R12A, DCX, CTSF, KCNJ6, SRGAP2C, RSF1, KTN1, GSKIP, LMO2, ZNF268,
APLP2, ZNF527, ZRANB2, ID4, CPE, FCGRT, MLEC, CAPN7, NUDT21, FN1, TENM3, RBPJ, ARHGEF26, RP11-433O3.1, ERLEC1, TAF1, COPB1, MTCL2, QSER1, MATR3, JMY, ARMCX3, SLC30A8, RAD21, CNOT6,
FNDC3A, NPEPL1, SYF2, TMED10, ARRDC3, KAT6B, SCG2, PDS5A, RAF1, MOB1A, HMGN3, ATP6V1A, KNTC1, PRPF38B, NECTIN3, TTC3, SEC24D, NRIP1, LAMP1, ASXL3, RUBCN, MAF, TMEFF1, TMCO1, SLCO4C1,
PEDS1, VPS4B, AHCTF1, ZNF618, NFE2L2, PCGF3, DACH1, PLCXD3, USP9X, PRKAR1A, NEUROD1, NF1, HTATSF1, XRN1, ZNF473, ZNF33A, N4BP2L2, MED14, TOP2B, SCARB2, ELAVL4, SOX6, HLTF, PCLO, PAPOLG,
PJA2, GRIA4, ELAPOR1, TMEM151B, SIM1, SLC38A2, RP11-343C2.7, SFXN1, BNIP3L, PLS1, JPT2, RAP1B, SLC7A2, TAF2, ZKSCAN1, TIPARP, ECEL1, FMNL2, GFPT1, B3GNT9, SEC62, USP9Y, CEBPZ, GOLGA2, KCNB2,
OPA1, ATP11A, NUCKS1, DCHS1, ATP7A, DYNLT3, CHD7, CASR, FBXL20, ZNF568, SEPTIN7, DCK, DNAJB6, MARF1, THOC2, CRNKL1, ENAH, PDGFD, UBE2E3, ELAVL2, SPTY2D1, AIMP1, TCEAL9, RGS17, CDKN2B,
OTUD6B, STAG2, BBX, WDFY1, ALDH1A1, SMC2, FAM222B, CMTR2, HMGB1, ZFP1, PRPF40A, GPRIN3, MAP2, LUC7L3, SPCS3, GRIN3A, PIK3C3, LRRC58, FAM171B, GNAS, DLK1, TAOK1, LMBRD2, UBN2, GMCL1,
UBA6, MAN1A1, SLAIN2, BAZ2B, CXCL12, RLF, CREB3L2, NUCB2, CLTC, MAP1B, MDK, TMEM196, ASAP1, KLHL24, TSPAN7, CEP44, ASCL2, CYB5B, KIF3A, TPR, AGL, CDK2, ATF5, CEP170, ACVR1C,
ROR1, SCAMP1, SLAIN1, SMC3, SMC4, CALU, DSP, PPP6R3, G6PC2, CACNA2D1, CTNNB1, SF3B1, WDHD1, TRIQK, MYH10, TPD52, RSPH3, CNTN1, SCOC, RASSF6, ZNF644, POGLUT3, HOOK3, UBXN4, IGFBP5

Down-regulated or lower (250):
MAPKAPK2, UBE2D2, ARHGEF10L, ACBD6, MAGEA6, RPL6, RPS18, CORO1A, STX16-NPEPL1, RPS2, GYG2, RACK1, HAL, PLCG2, RAN, CLIC1, NME2, RPS27, ATP5F1B, SALL1, SRRD, RPL38, SIX2, RPL3, RPL37A,
RP11-766H1.1, RPL24, FGFR4, B3GAT1, RPL27, RPS8, AC016739.2, HSPA8P1, SORL1, MRPS27, RPLP0, GSTO1, OVOL1, PPM1H, NT5DC3, NFIX, ACTB, TMEM87A, RGS4, EPHX1, UPK3BL1, PPIA, RPS26, PGAM1, RPS13,
RPL27A, DIPK1B, CNNM1, RP11-613M10.9, PI4KA, ETV4, DPP4, SHISA7, PRDM16, EEF1B2, THRA, RPS24, SNAPC4, AHCY, RHPN2, C5orf63, PTBP1, ACLY, RPL28, SLC18A3, HNRNPD, SCD, MAOA, BAG1, CORO1C,
BCL9L, CTPS1, NUTF2, CDK16, RPL4, CDCA8, RAMP1, WSCD2, NPM1P27, CNRIP1, TLE3, RPL17-C18orf32, PRR13, RP11-669B18.1, SRP14, CLDN18, HSPA8, UQCRQ, BEX1, RNF114, NHP2, APEH, CASZ1, SMG1P2, TM4SF4,
OSTF1, SCAMP5, ACTN1, RRP9, SLC20A1, CHST2, SMTNL2, HADH, KRT8, KCNC4, OAS3, RFLNA, RPL11, PTCH1, ODC1, ACOT7, RPL12, CCT5, COL4A2, TMEM184A, NDUFB2, USP22, TRAP1, FADS2, GAPDH,
SHISAL2B, TAGLN2, MYCN, SMAD3, URGCP-MRPS24, BID, DNAJC5, SUSD4, VDAC1, NCR3LG1, RRM2, SEC14L1, PPM1E, TSC22D3, GC, PKM, ELOVL1, KRT19, H2BC5, TRIM29, PPIF, DUSP5, SQSTM1, DAGLA, ABCB6,
H2AC18, ETV5, NR0B2, DCTPP1, DEPP1, SSTR2, TGIF2-RAB5IF, GCSHP5, PLEKHM3, NKX6-1, EEF1A2, RPSA, DTD1, PNMA2, PABPC1, ANKS4B, NPIPB3, SEMA4G, TMEM183A, PLEKHG3, SLC25A5, H4C3, RPL23A, NSG2, MAML3,
ATXN7L3B, RPL18A, RPS17, GALNT2, FOXJ1, RPL36A, PNMT, PHLDA1, AC007040.11, RP11-1035H13.3, RPL31, RPL10A, RPS12, VTN, CDH22, EEF1A1, RPL30, PGK1, ATP5PD, ARL6IP5, PSEN2, PPDPF, DDC, DENND2B, LDHA,
H2BC12L, ZBTB40, ZDHHC9, TTR, ASB9, CALM3, CACNA1H, PFN1, CCDC51, RFLNB, MAST3, TIMM17B, AC007325.2, DHCR24, CBLN1, YBX1, IER3, ERBB3, FASN, TATDN2, GUSBP4, MECP2, TUNAR, FAM222A, ATP1A1,
PRKCE, TIMM8BP2, ENO1, NKX6-3, SYN1, RPL35, NTN1, C1QBP, JPT1, MRPL23, AC011530.4, BUD23, NRXN2, PWP2, MPP1, TRIM62, NOP56, PRKCH, POFUT1, RPS25, HMGA1, GNAO1, NDUFB1, SLC6A19, S100A6

Set: N6-Methyladenosine M6A Endoc-Bh1 Mettl14 GSE132306 1
Study: GSE132306
